Set: AA-39-ZQ15_1uM
Species: Homo sapiens
Database: Harmonizome dataset NIBR DRUG-seq U2OS MoA Box Gene Expression Profiles
Description: Dose=1uM, Phenylbutyric acid, Histone Deacetylase (HDAC) Inhibitors;Apoptosis Inducers targeting HDAC3 (Novartis, 4775)
Link: https://pubchem.ncbi.nlm.nih.gov/compound/4775
Set type: drug perturbation
Association: gene-drug perturbation associations by differential expression of gene following drug perturbation
Measurement: gene expression by RNA-seq

Increased expression (3):
- CDC20 (cell division cycle 20)
- MYL6 (myosin light chain 6)
- MYL2 (myosin light chain 2)

Decreased expression (6):
GTF3C2, LSM2, MAIP1, GLIPR2, ACACA, TICRR
